Cell-essential genes in TMK-1
Homo sapiens, BioGRID ORCS

Genes with a Scaled Bayesian Factor (BF) greater than 0 were identified as fitness genes (hits) for this cell line in this CRISPR screen. The modified BAGEL analysis computed gene-level BFs by the sgRNAs by averaging them instead of summing them. A 5% FDR threshold was used.

Cells: TMK-1 (Gastric Cancer Cell Line)
Setup: Timecourse, 14 Days
Phenotype: cell proliferation
Library: Human CRISPR Library v.1.1 (CRISPRn, knockout, Cas9)
Format: Pool, negative selection
Genes scored: 17995
Analysis: BAGEL
Hit criterion: Score.1 (Bayes Factor) > 0.0
Study: Behan FM (2019), PMID 30971826

Hits (1458):
UBL5 UBE2I TOP2A TARDBP SPC25 SOD1 SNRPG SNRPF SNRPE SNRPD3 SNRPA1 SMU1 PRELID3B RPS8 RPS7 RPS4X RPS29 RPS28 RPS21 RPS20 RPS15A RPS15 RPS13 RPS11 RPL5
RPL34 RPL3 RPL21 RPL18A RPL15 RPL13 RPL12 RPL11 RPA3 RPA1 RGPD6 RAN PSMA6 PSMA2 PRPF38A PRPF19 PRELID1 POLR3B POLR2K POLR2B POLR2A PMPCB PLK1 PLGLB2 PHB2
PHB1 NSF SNU13 MED6 MED11 MAT2A MAD2L1 LRR1 LONP1 KIF11 INTS6 HNRNPL H2BC15 H2BC7 GTF2E1 GPN2 FAU ERH EIF1AX DTYMK DTL DHFR DARS1 CSE1L CPSF3
CDC27 CCT6A BCL2L2-PABPN1 ATP6V1B2 ATP6V1A ATP6V0D1 ATP6V0C ATP2A2 ANAPC10 ACTL6A ABCE1 SF3B5 SARS1 RPL10A GUK1 H2BC3 EEF1A1 USP39 ESPL1 PRPF40A PSMA5 UBA52 TUBB SKP2 SF3B6
CDC42 RBX1 KIF23 ACTR10 SF3B3 RPL23 ATP6V1C1 POLR2C MYC RPL8 PKMYT1 TRAPPC3 POLD1 PPWD1 RPS3 NARS1 SF3A3 PHF5A RPS19 PSMB3 CCT3 TUBA1B PSMD11 RPS23 LSM5
XAB2 PSMD6 PAFAH1B1 IARS1 THOC2 MED31 YRDC DHDDS ECD SEC61A1 BUD31 YARS1 RPS12 SPC24 WDR33 SNRPD1 NUP160 PSMB6 EIF5A HNRNPK ISCU PSMA1 DYNC1I2 RPL37A ADSL
ORC6 PCBP1 RPL36 NPLOC4 RPL30 NCBP2 PPP2CA CENPM EFTUD2 ELOC NSL1 TICRR NIFK DBR1 GTF2E2 COPS5 GMPS TYMS ERCC3 WDR82 NUTF2 INTS11 RPS18 SDAD1 LSM3
HAUS3 RANGAP1 SNRPB2 LSM2 VPS28 LYRM4 NEDD8 MCM7 IRF2BP2 PPP1R7 CDK1 HMGCS1 ANAPC1 DDX39B SRSF2 RPS25 RPL13A SNUPN DMAP1 RUVBL2 HJURP RPF2 RHEB SUPT16H VPS25
PSMC6 POLR2G WEE1 PRIM1 TIMM13 SRSF3 MED4 GSPT1 VCP PLK4 RPL31 CENPN RACGAP1 ARIH1 BANF1 RPL26 CDK2 POLR3F GINS1 EIF4A3 CDK9 RRM1 GINS2 RPL7 GNL3
CHMP2A CTCF MDN1 MCM2 PRPF31 RPL6 LSM7 FBXO5 RPL17 WDR43 CKAP5 POLR1F PUF60 CDC23 DKC1 DDB1 SSU72 MCM5 PRPF8 DDX47 RCC1 COPB2 LARS1 CARS1 TARS1
ATP6V1E1 PSMA3 RPL7A CDC16 NIP7 PRC1 XRCC6 RPL32 PCNA PCBP2 NUBP1 DNAJC11 NAA38 NAA50 SRSF7 MED20 DUT RAC1 CENPW PSMB4 HAUS1 PPP2R2A KPNB1 SRP19 RRN3
CENPK TUBG1 UBTF CLP1 NDUFC2-KCTD14 SCD RBMX CIAO3 RACK1 CTDP1 POLR2D DDX49 SKIC8 PSMB2 EEF2 QARS1 MED30 AURKB SKA1 PSMA7 TRNT1 VIRMA EIF3B U2AF1 PCYT1A
NUDT21 AP2M1 POLR3H SAP30BP PPP1R11 SASS6 YEATS4 ATP6V0E1 HINFP HAUS4 OGT YJU2 RPRD1B ELOB PAM16 POLR2F CDC45 NOP58 KANSL2 ABCB7 UTP11 KAT8 DAD1 DNM2 CCNK
TSR2 SKP1 DHX15 ALDOA TXNL4B KARS1 PSMD3 TPT1 VARS1 TSR1 MPHOSPH10 RABGGTB BRF2 RPSA TOMM22 LAS1L GRPEL1 DDX18 TOP3A EIF6 ARL2 FIP1L1 TGIF1 CCT8 SF1
EIF3D PSMC2 ALG1L1P TP53RK WDR75 NAPA POLR1B WDR3 SRSF1 ING3 PSMB5 GINS4 SDE2 LSM4 ATR SPOUT1 GTPBP4 DYNLRB1 UFD1 SMC4 CSTF2 ATP6V1H DNAJC9 AARS1 CNOT3
THOC7 TUBGCP4 SNRNP200 SNAPC3 POLR3A TOP1 RPLP0 SAMM50 COPA CENPE GTF2B IGBP1 TPX2 ARMC7 USP5 CCNE1 DDX21 PYROXD1 PSMC3 RPL14 RPAP1 SART3 OXSR1 CENPA ACTR6
INTS9 GTF2A2 EIF2B2 PSMB7 MZT1 EIF3I EIF2B3 AAMP UBE2M ALYREF SEC61G TTC7A EIF3A PGGT1B EXOSC9 TOPBP1 RPS27A GGPS1 SACM1L LETM1 CHAF1B CDC7 CWC22 SUPT6H CFAP298
LUC7L3 TBC1D3F COPB1 TUT1 SF3A1 RPL27A WDR73 NOP16 SS18L2 UBA1 ANAPC4 UROD RUVBL1 SIN3A DNAJA3 MFN2 ZWINT TTC27 CLPB DDX59 SNRNP35 DDX20 DONSON TANGO6 POLR3K
SGO1 TXNL4A EIF2B4 INTS4 POLR1C RPS5 AHCTF1 NAT10 HEATR1 POLR2L TFRC GPN1 SENP6 WDR12 SCAP DNM1L THOC3 RPS14 TAF6 RPS24 MCM6 TIMM23 MAK16 FARSB PHAX
PRPF4 NUF2 CENATAC PSMD13 THOC1 SNAPC1 RNF20 RIOK1 RPS9 MED28 PSMD12 NEDD1 ARID4B SNRPD2 MTBP CDT1 RPL18 RNMT PCID2 NOL10 IMP3 INTS2 ERCC2 COPS6 H2BC4
DCTN6 RFC4 ALG1 CRKL CCT2 SNRNP27 CHEK1 PDS5A CDC123 RBM14 SNAPC4 PSMC4 ZRSR2 HCFC1 SNRNP25 SRBD1 POLR2E URB2 PRPF38B COPZ1 WDR7 NRF1 URI1 TRIAP1 LCE1A
DDX10 RPL4 POLR2H H2BC9 DR1 RBM25 DHX16 SPDL1 RPL27 PAK1IP1 BET1 H2AC14 CLSPN RBBP5 METTL16 POLE2 TRMT112 UPF2 NCAPH2 LCE1E NCBP1 UTP4 EXOSC6 TAFAZZIN NELFCD
CRCP NCAPG CPSF2 CRTC3 SF3B1 FCF1 WARS1 RBBP6 PSMD1 PREB SLU7 CHMP6 RFC5 NUDC ATP1A1 TTC1 PPIA NPIPA5 UTP6 H2AC16 OSGEP KRR1 NHLRC2 LTO1 ATP6V1D
SF3A2 DENR DHX9 CTNNBL1 RPL38 EMC7 ZNG1C STXBP3 NUP93 YBX1 KIF14 NUS1 BTAF1 PSMA4 STX18 NOL8 AFG2A KANSL3 PLRG1 GEMIN5 UBA3 COPS2 PSME3 DDX56 DGCR8
NMD3 SEC13 MEPCE UBE2H MARS1 FAM86B1 PRMT1 PSMD14 HNRNPU ALG11 UXT ATP6V1G1 MAX LTV1 RBM22 ZBTB35 ATP5F1D ANKLE2 CNOT1 SAP18 NDC1 DYNC1H1 TOMM20 RAD51 CPSF6
TBCA TONSL WDR25 TFAP4 ELL PKM EPC1 TPR EIF2S1 CDC20 POP1 LCE2A RRS1 IPO13 TTK NRBP1 NHP2 RSL1D1 TTI1 CCT7 TIPIN RPL23A FAM133A EIF3F CPSF1
ALG2 HSPA5 RMI1 PPP1CA BNIP1 FARSA RPL7L1 THAP1 DDX54 MCM3AP U2AF2 H3C14 MTREX DHX8 CDK11A TFIP11 STX4 DHX36 PRAMEF6 ATP6V1F TUBA1C POMP RRM2 THOC5 TAF1B
NUP133 LSM6 FNBP4 SYMPK ISY1 MFAP1 AIFM1 CCNH RPAP2 RNGTT EIF2B1 GTF2F2 AQR RAMAC USP7 MAP3K7 MMS22L RCL1 CDC5L RPL35A GFPT1 NSA2 SRCAP RPS6 RRP9
PFDN2 PWP2 BRF1 AP2S1 NUP85 ACTR2 AMY1B HNRNPC VHL GARS1 DHFR2 RPP21 RPP30 INTS8 BCAS2 SPCS3 POTEI EIF3C GTF2H3 FAM32A BUD23 PPP4C VMA22 CINP MED14
KIN ENY2 SBDS ELAC2 SMARCB1 CENPI SGF29 GPN3 U2SURP DDX51 HAUS7 TCOF1 RBMX2 MCM3 CIAPIN1 BARD1 RCOR1 HAUS5 NAA15 EXOSC2 BCCIP RPP14 YAE1 RAE1 EIF5
COPE USPL1 UTP25 RARS1 POLR2I MED27 SAE1 RANBP2 GMPPB XRCC5 NUCB2 NUP98 SCFD1 ATP6AP2 SSRP1 ZNHIT2 RAD17 FDX2 CCAR1 RPN1 CTPS1 CCNA2 NOP14 COX19 CHMP3
PAF1 PDRG1 MKLN1 MCTS1 COPS8 ARCN1 TINF2 SRP54 NAE1 GTF2H2C CAB39 UBA2 PWP1 NOP10 IKBKG USP1 NCAPG2 TIMELESS PGAM4 HAUS8 POLA1 POP5 TUBGCP3 SSX4 EIF2S2
PDCD11 PISD DDOST COPS4 SLC35B1 BYSL COPG1 RINT1 KAT2A IQCB1 PSMG4 HTRA2 SNRNP70 SFPQ CDC73 SNW1 OIP5 YKT6 GTF3C1 RPAP3 RPP40 PPP3CB H2AC15 EIF3CL ATXN10
WDR70 CHCHD4 TTI2 SSB ZBTB17 RSL24D1 NRDC PTK2 MED17 EED NAA10 SUZ12 CENPC RFC3 RRP1 UBE2L3 C19orf53 RMP64 RGS13 EXOSC4 FASN RTTN H3C13 RNF113A MRGBP
GRWD1 WDHD1 ANAPC2 ZCCHC9 MAEA XRN2 GGNBP2 TNPO1 SLC9B1 TOMM40 TBCD H2BC13 CRLS1 NUP35 MED21 NGDN TADA2B RPA2 FBL CLNS1A ZNF407 WDR5 TRRAP MCM4 NOL6
AKIRIN2 GNL2 SKA2 CSNK2B SMNDC1 PES1 MAD2L2 DCTN5 PFDN1 TCEAL9 EXOSC3 MED7 KRTAP9-4 GPKOW NKAP EXOSC7 BMS1 SPANXN4 SUPV3L1 TEX10 METTL14 GSK3B RASA4 RPS2 UTP20
TGS1 MED22 NOL9 TRAPPC11 ATP5PD RTF2 RAD51C NPM1 DCTN3 TNPO3 BORA RPP38 GPS1 ILF2 RAB7A GEMIN4 BIRC5 NCAPD3 NVL NCAPH DCTN2 ATP6V0B VDAC1 NUP37 CDIN1
ICE2 ARPC4 LSM11 NUCLEOLIN SSX2 SRRT CEBPZ RBM8A CDC6 FECH GTF3C5 FSAF1 SETD1A GTF2A1 PRKRIP1 CENPL TRA2B ESF1 EMC3 GBF1 GOLGA6A TMA16 MTOR DDX41 POLR2M
RNPS1 PMF1 NFYB DCTN4 TRAF2 PMPCA GMNN RRP7A SPCS2 CTDNEP1 GEMIN6 LCE1F CDC37 SNF8 GABPA DNAJC17 CDCA8 OPA1 DYNLL1 SKA3 POLR3C NAA25 DEFB103A RPL19 PDAP1
ATP5F1A CUL3 NOL12 UTP23 FNTA COX17 PSMD2 PNN KDM1A ZPR1 DHX37 PLA2G10 HSCB XPO5 EZH2 KANSL1 IMMT NOC4L VRK1 STIL SUGT1 ATRIP RPL37 ZNF181 UPF1
HAUS6 SLC2A1 ARHGAP11A BCLAF1 WDR36 RPL35 UGT1A5 KRTAP4-11 ZNG1A JMJD6 ILK POLA2 PTTG1 UBE2Q1 MIX23 HTATSF1 TADA3 YTHDC1 TAF1A THG1L PNO1 AATF UBB TPRKB DDX52
MAP2K4 PGD PSMG3 BUB3 ANAPC5 DEFB129 NUP205 AK6 HARS1 TPI1 ESS2 DDX55 LIN52 TUBE1 INTS7 ZNF705G SURF6 CMPK1 GTF2F1 PRPF6 MED29 TELO2 CCT5 EIF1AD PSMD7
SMC1A NUP214 FKBP1A BAP1 NOC2L BNIP3 TUBGCP6 SLC20A1 INTS12 PHGR1 EIF2B5 RIOK2 PDCD7 RFC2 POM121C CIAO1 ARF4 POLD3 MAGOH NLE1 TNP1 ARPC3 RNASEK KRTAP9-2 LSG1
ZNF486 EXOSC8 BRPF1 INTS1 EIF5AL1 SMC2 OGDH PSMB1 NELFA TRAPPC8 SON CMC1 TUBGCP5 RGS7 ARL1 ORC1 CHERP ZC3H18 PNPT1 PPP6C NDC80 GGTLC2 MRPS14 ECT2 GTF3A
CIAO2B ANKMY2 ANAPC11 GOLT1B CSTA MRPL48 H2BC11 PMF1-BGLAP BRD4 ALG13 RPLP2 BOLA3 IPO9 WBP11 UROS TRAPPC1 KRTAP5-10 POLR1A KIF18A PCDHB14 HSPE1 NUP62 NFYC UBE2D3 SLBP
ZNF335 CHMP4B ZBTB41 URB1 IMP4 UGT2B15 NACA CDCA5 RFK TAMM41 SNAPC5 KLF16 LIMS1 DSN1 ZMYM1 PAXBP1 WNK1 H2AJ RPE MVD H2AC20 PPP1R2 DNAAF5 TAF2 CDC40
RELA POP4 MVK TCP1 DAP3 POU5F1 LARP7 UCHL5 USP37 PPP1R15B PIAS1 CCP110 SUDS3 ACIN1 CDADC1 LCE2B GNB1L WDR1 CDC26 HSFY1 GTF3C2 NUP54 DNAJC2 MCRS1 NOMO1
HNRNPM CHMP7 H2AC17 SEH1L SNAPC2 RPL22 ORC5 PPP1R8 INTS13 ARGLU1 ABT1 SNRNP40 MED9 ACLY ATP5F1C RBBP8 PTDSS1 EIF3E COPS3 VMP1 UBE2C SUCLA2 CHAF1A HNRNPH1 PFDN6
POP7 VPS37A CTAGE9 POLR1H PNISR ISG20L2 DDX46 POLE DBF4 CDAN1 CSNK1A1 NCOA4 RPLP1 PSMC1 CCNYL1 TIAL1 ATP6AP1 UBAP1 CCDC59 CSTF3 ANGPTL5 SMG6 SMARCA5 BRIX1 ZNF431
ZNF207 SMC6 EEF1B2 CHCHD3 DDX27 GEMIN7 RPL28 HMGCR TAS2R10 FPGS MCL1 INO80 RB1CC1 EIF4E2 BRD2 PSG2 GEMIN8 NXF2 EIF3H LSM10 SPANXN3 ACACA IMPDH2 TBCB TSG101
MEAF6 CIT PTPN23 CACTIN WAPL RFC1 COX7B CFAP20 MCPH1 RBM17 CCT4 BOP1 NAA30 ADHFE1 PARP11 NSFL1C ZC3H13 MBTPS1 MMGT1 NRDE2 RALBP1 EIF2AK1 VDAC2 PABPN1 EIF5B
NUP107 CHD1 PPP1CB POU5F1B HNRNPH3 SYF2 MIS18A EPRS1 LLPH DPM1 FAM91A1 NOL7 DNAJB6 MED10 TRPM7 GART RPL36AL TERF1 RTRAF SMG5 RRP36 TMX2 MBTPS2 CRNKL1 KRTAP5-6
VBP1 GAR1 UGP2 FOLH1 ZC3H8 MRPL45 SLC39A10 CENPT SF3B4 TAF10 CT83 IPPK MASTL USP17L5 RBM39 EP400 LCE2C SGO2 PRPF39 MRPS5 DUSP4 MMS19 KIF4A NUP43 UBE2D2
H2BC8 RPIA GAPDH PTMA IFNA5 POLR3E IFT57 SNAP23 MESD DHX38 YJU2B ZNF320 PPAN RNF212B CEP135 AFG3L2 TM2D2 MRPS33 NUMA1 IK GLRA2 TSC2 POLD2 ARID2 RGPD1
ALG5 NFYA IL2RA MRPL23 ZNF844 MRPS10 PI4KA INTS3 UBE2NL PPP2R3C EIF4E RBM44 ZCRB1 TXNDC12 GTF2IRD2B ASAH1 POU2F1 UQCRQ SRFBP1 RABGGTA KCMF1 MRPL30 BANP SLC25A3 RBM10
GTF3C3 NUCKS1 GTF2H2 UTP14A LIN9 HSBP1L1 GTF2H1 EAPP YPEL5 MIS18BP1 EMC2 DDX50 LPGAT1 GGTLC1 CENPQ TADA2A XPO1 MFSD11 MTIF2 DDX3X SBNO1 CARM1 CACNG2 NPAT H2AC12
CAPZB DDX24 SRPRB UBA5 SMC3 CLUH HEPN1 ATP5MJ RAD21 H3-4 WDR18 SELENOK ZMAT5 C2orf76 AGAP6 VMA12 PSMG2 CARNMT1 CAND1 NOPCHAP1 SMIM3 FAM204A MAP1LC3B KRTAP4-7 PAPOLA
SNRPB WDR77 DDX6 RNF24 HMGXB3 TMEM242 SLC39A7 CEP70 SLFN12L ARMC1 FERRY3 KRTAP19-6 SMARCE1 UBE2V1 EIF1AY PGK1 KRTAP4-2 NELFB ORC3 DNTTIP2 PPIL2 COXFA4 GTF3C4 SNTA1 MED18
DNAJC19 DROSHA TMED10 CYB5R4 PRAMEF10 LCE2D BRD8 NSMCE2
